Organism: Homo sapiens
Source: DSigDB
Evidence: expression signature from Connectivity Map microarrays

Down in MCF7 cells (4):
- GINS4 (GINS complex subunit 4)
- ATM (ATM serine/threonine kinase)
- GNL3L (G protein nucleolar 3 like)
- ZNF652 (zinc finger protein 652)

Up in MCF7 cells (1):
- SLC35E2A (solute carrier family 35 member E2A (pseudogene))

Down in PC3 cells (9):
- ATP6V0E1 (ATPase H+ transporting V0 subunit e1)
- COX5B (cytochrome c oxidase subunit 5B)
- DHRS7 (dehydrogenase/reductase 7)
- GRSF1 (G-rich RNA sequence binding factor 1)
- NCKAP1 (NCK associated protein 1)
- RAB2A (RAB2A, member RAS oncogene family)
- RHEB (Ras homolog, mTORC1 binding)
- RPLP2 (ribosomal protein lateral stalk subunit P2)
- UTP18 (UTP18 small subunit processome component)

Up in PC3 cells (1):
CALR

Compound: roxithromycin
